Busulfan-3 mg/kg in Corn Oil-Rat-Bone marrow-0.25d
Rattus norvegicus, Enrichr library DrugMatrix

Set type: genes differentially expressed in rat or human cells and tissues after a compound
Resource: https://ntp.niehs.nih.gov/drugmatrix/

Up-regulated or higher (302):
Rpl39 Suox Spp1 Kcna2 Capn9 Selenoh Ndufs6 Emc6 Popdc2 Serpina3m Sdf2l1 Hmga2 Ran Rpl35a Eef1b2 Hapln1 Cct2 Pianp Cib1 Ddx27 Ercc3 Adra2b Sf3a3 Cyp1b1 Map2k5
Scn4a S100a4 Zranb3 Prf1 Isca1 Fam120a Ptgis Tle5 Gpc1 Degs1 Serpini2 Psmc4 Gpsm3 Pnck Farsb Ppp4r3a Acyp1 Ltb4r Nme1 Psmb9 Atp6v0b Cdca8 Erp29 Atp1a3 Lamtor2
Nptxr Smco4 Mrps5 S100a10 Inhbe Fabp4 Rhoc Grpr Cnn2 Pth2r Vim Sap18 Pip5k1c Ndufb8 Rapsn Orm1 Bloc1s2 Rps11 Musk Hal Gsta2 Tnf Fcf1 Thpol1 Septin2
Tnip1 Ca3 Col6a3 Gpx3 Col10a1 Cox17 Ccr5 Mmp9 Hmbs Cdv3l1 Lgals1 Fam111a Fcnb Mt3 Gorasp1 Nsa2 Tlnrd1 Rps20 Plat Smad5 Tnc Tmcc2 Capg Atp7b Arl4a
Trnt1 Slc7a7 Pkd2 Hpn Arpc1a Kmt5c Rpl13a Psmd13 Coxfa4l3 Ikzf5 Tacc3 Lrba Ncoa3 Psmb4 Laptm5 Grm7 Pts Cndp1 Akr1a1 Amfr Khk Son Slc6a11 Rpl29 Uqcrh
Mag Ybx1 Pcsk7 Tnfsf12 S100a9 Grn Ghdc Ppp1ca Pcyt1a Mcpt1 Capn15 Nap1l1 Prelid1 Or7a38e Rcn3 Anapc11 Cdkn1c Gss Cotl1 Mgat3 Lcn2 Pld2 Ibsp Abhd14b Klhl24
C1qa Adora3 Rbm3 Gda Pgap6 Grik5 Mgst1 Psmb10 Faap24 Pcmtd2 Chst10 Lamtor1 Ewsr1 Dapk1 Creg1 Syk Col9a2 Eif4g2 Baat Rpl21 Mmgt2 Stx1b Lsp1 Bach1 Kcnn4
Cd320 Hmgb1 Aven Prph Ctsh Rps17 Psmb3 Slc6a18 Atp5mf Col1a1 Hdgfl2 Hnrnpu Rnase3 Plbd1 Ezr Ccng1 Kmt2b Cyb561a3 Ywhag Eif3g Banf1 Sparc Gldc Adam10 Id3
Cox14 Asic3 Sms Mgp Adra1b Dpf1 Msrb1 Tacr1 Git2 Padi3 Hspa8 Lrg1 Anxa2 Nrbp1 Slpi Ppm1f Fkbp1a Adora1 Cstb Ptpn18 Numb Rps3a Mif Slk Mmp14
Akap4 P2rx7 Psma2 Lamtor4 Slc3a2 Ndufb7 Arhgap8 Ptprn2 Rps5 Prr13 Nop10 Acp5 S100b Sars1 Mpp1 Ptp4a3 Prpsap2 Dhrs1 Pglyrp1 Rgr Cavin3 Tmem86a Cd53 Fuca1 Limd2
Col5a1 Otud3 Pcolce Copb2 Psmd4 Papss1 Tmem256 Gfra3 Anpep Folr1 Plod2 Foxa3 Apobec1 P2rx2 Nipsnap1 Apoa1 Nlgn2 Cdkn1b Hypk Polr2i Rai14 Fth1 Tat Coq7 Rps7-ps20
Sdhb Cdkn3 Ndufs2 Aanat Gphn Gatad2b Slc14a1 Clta Isca2 Acta2 Ypel3 Pklr Sert1 Smpdl3a Dusp14 Psme4 Dohh Stmp1 Rpl32 Chrna1 Ssb Glod5 Dusp2 Eif3h Vipr1
Jun Gdf15

Down-regulated or lower (298):
Abcb10, Abi1, Abtb1, Actl6a, Ahcy, Alas2, Alox15, Ankrd13c, Anp32e, Anxa1, Ap1s2, Arap1, Arf5, Arhgap11a, Arhgap45, Arhgdib, Arl6ip5, Atad2, Atp1b3, Atp5mc2, Atp5mc3, Atp5pb, Atp6ap2, B3GNT1, Babam2,
Bnip3l, Bri3, Bst1, Btf3, C17h6orf62-ps1, C1qb, C1qc, Ca2, Calm2, Canx, Ccl6, Ccna2, Cd36, Cd37, Cd44, Cd48, Cdc25b, Cdk1, Cdkn2c, Ceacam9, Cenpt, Cept1, Cfl1, Cggbp1, Clk3,
Cltc, Cmpk1, Cnot10, Cnot9, Copa, Cops4, Cox5a, Cox7b, Crlf3, Cs, Csrp1, Ctbp1, Ctsd, Ctsz, Cxcl12, Cyp1a1, Ddx6, Dek, Dennd5a, Dhrs11, Diaph1, Dnajc9, Dnmt1, Dock8, Dot1l,
Dstn, Dusp7, Eef1e1, Eif4e, Eif4e2, Eif5, Eif5b-ps1, Emb, Emc10, Etnk1, Fam117a, Fbxl5, Fbxw5, Fcna, Fech, Fen1, Fermt3, Fhl1, Flna, Furin, Gadd45a, Gclc, Gdi2, Glul, Gmfg,
Gpha2, Grk2, Guk1, Gusb, Gypc, H2ax, Hck, Hectd1, HIAT1, Hipk1, Hk1, Hmgb2, Hmgn1, Hnrnpa1, Hnrnpf, Hnrnpk, Hnrnpm, Hopx, Hp, Hp1bp3, Hprt1, Hspa5, Hspe1, Igfbp5, Immt,
Incenp, Inpp5b, Irf9, Ivns1abp, Kel, Pnp, Lage3, Lbr, Ldha, Ldhal1, Lgals3bp, Lig4, LOC120102456, LOC366772, LOC685548, Macroh2a1, Maf1, Marf1, Memo1, Minpp1, Mki67, Mknk1, Mkrn1, Mpst, Mrfap1,
Msh2, Mta2, Myh9, Mylk2, Ncapd2, Ncln, Ndufb10, Nedd4l, Nedd8, Nek9, Nfe2, Cbfb, Npc2, Nploc4, Npm1, Npy, Nsmaf, Nup107, Nxt1, P4hb, Pacc1, Pcbp1, Pck2, Pcna, Pdia3,
Pgk1, Phb2, Pias1, Pmpca, Ppp1cb, Ppp1cc, Ppp1r9b, Ppp2r1b, Prdx2, Prg2, Prim1, Prkar2a, Prps1, Psma5, Psma6, Psmd3, Pum2, Rab27a, Rack1, Raly, Ranbp9, Rb1, Rbis, Rbm10, Rbm39,
Rbm8a, RBMXRT, Resf1, Rfc3, Rfwd3, Rmi1, Rnf10, Rpl10, Rpl10a, Rpl12, Rpl23, Rps10, Rps15, Rps19, Rps6, Rpsa, Rrp7a, Sdcbp, Sdf4, Sec11a, Sec22b, Selenof, Selenop, Selenow, Serbp1,
Serf2, Sf3b2, Sf3b3, Sh3bgrl3, Slc30a9, Slc38a2, Slc4a1, Slc7a12, Sltm, Smarcc1, Snrpb, Snrpel1, Snx3, Snx5, Sptbn1, Srgn, Srrm2, Srsf11, Srsf5, Ssr2, Stk10, Stmn1, Stradb, Stt3b, Supt16h,
Swi5, Tagln2, Tbce, Tcp1, Tfrc, Thada, Tln1, Tln2, Tmed2, Tmem14c, Tmpo, Top1, Topbp1, Tpm4, Tprg1l, Tpt1, Tram1, Trim28, Trim5, Trir, Ttyh3, Tuba1b, Tubb4b, Tubb5, Txn1,
Uba2, Ube2b, Ube2e2, Ucp2, Uhrf2, Urod, Uso1, Usp14, Usp32, Usp33, Usp7, Vdac2, Vdac3, Vps25, Vps51, Wdr1, Wipf1, Xpo1, Xpo7, Ybx3, Ypel4, Ywhah, Zfp36l2
